# CPC005 PC3 24H-doxorubicin hydrochloride-10.0

Organism: Homo sapiens
Source: Enrichr library LINCS L1000 Chem Pert
Set type: genes differentially expressed after treatment with a drug or compound
Resource: https://clue.io/

Up-regulated or higher (131):
ACKR4 AGER ALDH3A2 APOA1 ASS1 ATOSB ATP6V0A1 ATP6V0A2 ATP6V0C BLCAP BMAL1 C2CD2L C6orf62 CAND1 CAPN10 CAST CCNC CCND2 CCR1 CDKN2A CHL1 CHML CLCNKB COLEC11 COX7C
CPA2 CYP1A2 CYP2W1 DCAF11 DICER1 DMD DRD1 DYNC1LI2 ECEL1 EID1 EPS15 ERBB3 EXT1 FAM234B FGFR3 GNG5 GRK6 GTF2E1 GYG2 HNRNPF HTR5A HUNK HUS1 ICAM2 IDUA
IER3 IGF2R IGFALS IL27RA ITGA2B ITGB4 ITIH4 ITSN1 KCND3 KCNJ1 KIF22 KLK13 KRT5 LAMC3 LDB1 LDB3 LDLRAP1 LETM1 LHCGR MAP2K2 MAPKBP1 MEIS3P1 MFNG MRPL24 MT1G
MTMR7 NBR1 NCR3 NFIB NOS2 NOX4 NPAS1 NPAS2 NPEPL1 NR0B1 NR0B2 NR4A3 NRSN2 NRTN NUDT2 OGT PATJ PDGFRA PHC1 PIGF PKLR PODNL1 PRDM5 PRPH PSG3
PTMA PTN QTGAL RBM42 REEP4 RHOV RNF34 RPA1 RREB1 SGF29 SHTN1 SYNRG TAF6 TBC1D1 TBXA2R TCF12 TGFB2 TGM2 TM4SF1 TMEM161A TNFRSF11B TNK2 TP53AIP1 ULK2 WDR83OS
WFDC8 WNT7A WSB2 ZKSCAN4 ZNF274 ZNF512B

Down-regulated or lower (175):
CA14, BSPRY, TMCO1, PPAT, AKR1C1, JPT2, ALX3, ARHGAP32, MVB12B, EML3, CARMIL1, APOBEC3G, DEGS1, KLHL21, CRY1, AMDHD2, DOC2B, PARP1, GAS2, METRN, C2CD2, BABAM2, APOBR, GRIN2C, SH3BP5,
STAT5B, ADH7, YJU2, ABCF1, AHNAK, ARHGEF40, ARHGAP25, LSM5, STAT3, DDX19A, PSMD2, CLN5, RECK, ZNF451, HTR3A, SMNDC1, UTP25, GALNT2, HEBP1, BBS4, ADAMTS2, BNIP3L, BTG3, ELF5, CEP83,
CD84, ABCA6, CTF1, GABRA5, HEMK1, CYLD, CNTNAP2, ATP6V1D, IQGAP1, NNT, CCN2, FOXG1, ASB1, DHRS2, HOXD10, DNAJC4, NUSAP1, ARIH2, AURKA, GPX2, MYL9, SYPL1, FUT7, CD8A, ADAMTSL4,
APC2, ESRRA, NSG1, HLTF, FAM149B1, CCL5, KAT6A, ZNF586, AP3S2, ATXN7L1, JADE2, EIF2B3, FRAT2, CTSD, GNPDA1, RAB3GAP1, XYLB, BAD, CNOT4, CAMK1G, ATP9A, DIAPH1, CHIC2, ALPK3, COPS7A,
CACNB1, TCERG1, RFC2, ALMS1, FTCD, ABCD2, ADAM10, GRB10, ABCA5, PSPH, CALM1, DNALI1, ARID4B, DNAJA3, CHRNA5, IARS2, HAND2, EHMT1, DAXX, EXTL3, NGRN, CRISP3, COL19A1, GPX7, CCT6A,
HCN2, DMAC2L, GPD2, COL10A1, APEH, IKBKE, DNM1, DNAI2, FLAD1, ARHGAP44, CCND3, ICAM1, KIF14, HOXA11, CHI3L1, IGHM, FDFT1, PHGDH, SLC25A14, ASPHD1, DKK3, CCNL1, DNASE1L1, CCR9, CDC123,
CDKL5, EED, AQP1, CDK7, HROB, RXYLT1, ARID5B, LPGAT1, KLF9, CLASRP, AMACR, GSTZ1, LYRM1, CCL18, HTR3B, AKT3, BHLHE40, ATPAF2, ANGPTL2, CENPM, MTERF3, SQOR, AHSP, CSTF2T, CCHCR1
